# FBXO7

Organism: Homo sapiens
Source: Harmonizome dataset LINCS L1000 CMAP CRISPR Knockout Consensus Signatures
Set type: gene perturbation
Association: gene-gene associations by differential expression of gene A following perturbation of gene B
Measurement: gene expression by L1000 assay

F-box protein 7. This gene encodes a member of the F-box protein family which is characterized by an approximately 40 amino acid motif, the F-box. The F-box proteins constitute one of the four subunits of the ubiquitin protein ligase complex called SCFs (SKP1-cullin-F-box), which function in phosphorylation-dependent ubiquitination. The F-box proteins are divided into 3 classes: Fbws containing WD-40 domains, Fbls containing leucine-rich repeats, and Fbxs containing either different protein-protein interaction modules or no recognizable motifs. The protein encoded by this gene belongs to the Fbxs class and it may play a role in regulation of hematopoiesis. Alternatively spliced transcript variants of this gene have been identified with the full-length natures of only some variants being determined. [provided by RefSeq, Jul 2008] (NCBI Entrez Gene Database, 25793)

Increased expression (250):
TFF1, CA2, SLC25A13, CXCL14, EGR3, SCUBE2, EGR1, BASP1, SLC38A1, FABP4, DAXX, CPVL, CHGB, SULT1C2, FGFR2, CXCL13, MT1F, HMGCS2, CXCL12, SESN1, SFRP1, TOX3, G0S2, MS4A4A, MAMLD1,
DNAJC12, GPRC5B, SHTN1, TFPI2, SLC25A46, UGT2B15, PIP, EVI2A, NPY1R, RND3, MLF1, RNASE1, NR4A1, TMSB15A, UGT2B28, FCGBP, DCLK1, ARMCX1, CKS2, HSPH1, SOD2, TSC22D2, CCL19, EFHD1, COL4A5,
SLC19A2, MT1E, CST3, CPE, ARMCX6, MAN1C1, TACSTD2, NOVA1, F2RL1, NLRP2, HSPA6, MAFB, CYBA, GNG11, XIC, KLF4, H2AC8, KRT23, EZR, GALNT7, TFF3, SCG5, PLTP, SCGB1D2, CLDN3,
MCL1, PLIN2, CXADR, ADRA2A, SCGB2A2, MAP7, PHLDA2, ETNK1, CPB1, IRF8, F13A1, PLBD1, PLK2, TM4SF4, KRAS, ADCY2, ATG101, TPD52L1, FAM131A, SINHCAF, CSTA, PEA15, CHRDL1, PTP4A1, GADD45B,
BEX1, ARID4A, ZNF91, ZC3H12A, NAMPT, KRT81, IL6, MS4A6A, CSRP2, SPARCL1, CRIP1, LTF, DUSP2, AGT, MAP4K4, STC1, TPD52, PCLO, IL17RB, APOD, TPBG, RAI2, SEPHS2, CHI3L2, UGCG,
INSL3, KRT10, ARMCX2, SMPDL3A, RNPS1, IGF1, IER5, GEM, STC2, LY86, HES1, GJA1, ATF3, PLIN1, LYPD3, TWF1, EPB41L4B, ST14, MOB4, CRABP1, PLAAT3, BEX4, H2BC5, CTSK, WLS,
AZGP1, HIGD1A, NEDD4, SCGB2A1, BID, NUAK1, INSM1, NUP58, TOB1, PON2, DRC9, GABRP, CDC20, ZNF423, GRIA2, DEFB1, LSM8, MDK, KDM3A, TBC1D9, PTPRK, SLC26A3, TPK1, CDC42, C3,
GCH1, CYFIP2, RASSF2, CHN2, BIRC3, PYCARD, GAL, ADAP2, PIP5K1A, ADAMDEC1, PRKACB, FKBP4, CCNF, TRIB3, SOX9, DHRS2, H2BC12, MCUB, NMU, ANXA5, AP1M2, MRPS33, SGK1, CLU, RNASE6,
SNRPG, CFD, STX3, DUSP5, MARCKS, DPT, C2CD5, LY96, ACKR1, COBL, SLC25A24, S100A10, CILP, PDK4, THSD7A, MT1H, FXR1, COX17, BIK, KRT17, TXNDC9, PLXDC1, HLA-DMB, SLA, MMP9,
CA8, LEFTY1, GUSB, GUCY1A1, EFHD2, FOXG1, PERP, CD83, FOLR2, ZNF652, LY75, HMGCS1, NEU1, FAM162A, NAV3, ZNF589, TDG, ATP5MJ, BDH2, CALML5, PDGFRL, TAF1D, BAG3, BTG1, TRAPPC3

Decreased expression (250):
FBXO7, TIMP3, RPS4Y1, CYP4B1, BGN, HBD, A2M, HOPX, TNS3, PPBP, CEACAM6, SFTPA2, TNS1, MSLN, IGLL1, ALAS2, SFTPC, NSDHL, IFI44L, SFTPB, CEMIP, CD9, RGCC, SPARC, TBX2,
TAL1, SFTPD, CRYBG1, CMAHP, KDM5D, APOBEC3G, AKR1C2, EIF1AY, SLC47A1, PLS3, EPB42, SLC4A1, ACTA2, AHSP, LGALS3BP, IFIT3, LIMCH1, ANGPT1, NR2F1, FGG, IGFBP5, NKX2-1, GRK5, SCGB1A1, CRISP3,
GLUL, MXRA7, DMD, SCD, LAMA4, NFE2, FOLR1, SLC7A11, SLC2A1, XRCC6, MPP1, AUTS2, HSPG2, GAS2, AKR1C1, KLF1, IRAK1, USP6NL, MYH10, BPGM, CREB3L2, GNLY, TNNC1, NPR3, SMAD6,
DKK1, CCL5, GNAS, OAS3, IFI44, TTC3, LTBP1, PALMD, DAPK1, KRT13, CLIC5, MCM5, MOXD1, YWHAH, ZMIZ1, EIF4ENIF1, ALDH5A1, ERLIN1, CD58, MGP, TRIM58, BST2, CALCA, IFIT1, MACF1,
OPHN1, TALDO1, IGFBP6, CPOX, TSPAN8, RXRA, SPOCK2, DCUN1D4, UBE2L6, STOM, GDPD5, SIRT3, ZNF395, WNT5A, SLC6A8, EHD3, CELSR1, TESC, LGALS13, CANT1, CDC42BPA, IFIT2, NOTCH3, LBH, AFP,
RAPSN, DPEP1, IFIT5, FECH, LGALS3, XAF1, APOBEC3C, XYLT1, CDC45, ADGRF5, MIEF1, NUCKS1, ATP10D, EDNRA, KCNAB2, ALDH1A3, PRKCA, CIT, BCR, MICAL3, PRR5, DDX3Y, SCRG1, PITX1, COL5A2,
MPZ, RAI14, PKD2, NME4, MXI1, FCHSD2, TXN, TGM2, SNCA, FCN3, ALDH3B1, PF4, SLC35E2B, PABPC3, FAM30A, MAL, CYB5R3, SPOCK1, CCDC92, SLC23A2, PDZD2, CTIF, MEOX2, DEPP1, USP18,
PMM1, CTSW, VGLL3, CDH2, ALDH3A2, GPX2, ICMT, NEFM, GALNT2, COL11A1, LAMB1, EPB41L1, ADIPOR1, TUBB6, ACAT2, PEBP1, BPIFA1, GCLM, IER3IP1, GCAT, SELENOW, SULF1, IDH2, LPAR1, AFF1,
NGFR, MPO, APOL6, HMBS, APOA2, MALL, XPO7, SYNE3, YWHAE, GPRC5A, KCNN4, TARBP1, APOL1, IMPA2, PCOLCE2, PDGFRB, PGD, NDRG1, SLC34A2, LAMP3, C1RL, RALBP1, SREBF1, COL9A3, FLRT3,
FOXD1, GSTT1, IDH1, COMT, CYB5A, ANKS1B, RNF128, SRPX2, LGR5, TRIB2, LY6E, MIA, TPM2, PRG2, SPEN, ST13, OLR1, PLIN3, POLDIP3, ASCC2, MZB1, ABCC5, GAPDH, SOS1, ERAP2

Link: https://ncbi.nlm.nih.gov/gene/25793
